Desipramine
Homo sapiens, Harmonizome dataset DeepCoverMOA Drug Mechanisms of Action

A dibenzoazepine consisting of 10,11-dihydro-5H-dibenzo[b,f]azepine substituted on nitrogen with a 3-(methylamino)propyl group. (Chemical Entities of Biological Interest Ontology, CHEBI_47781)

Link: https://pubchem.ncbi.nlm.nih.gov/compound/2995
Set type: drug perturbation
Association: gene-small molecule associations by differential expression of gene following small molecule perturbation
Measurement: protein expression by mass spectrometry

High expression (100):
- ZNF600 (zinc finger protein 600)
- TSPAN3 (tetraspanin 3)
- CPE (carboxypeptidase E)
- NR1D2 (nuclear receptor subfamily 1 group D member 2)
- BACH2 (BACH transcriptional regulator 2)
- KLHL5 (kelch like family member 5)
- ERCC6L2 (ERCC excision repair 6 like 2)
- COL12A1 (collagen type XII alpha 1 chain)
- SREBF1 (sterol regulatory element binding transcription factor 1)
- FDFT1 (farnesyl-diphosphate farnesyltransferase 1)
- ZNF189 (zinc finger protein 189)
- HMGCS1 (3-hydroxy-3-methylglutaryl-CoA synthase 1)
- GALNT4 (polypeptide N-acetylgalactosaminyltransferase 4)
- SSNA1 (SS nuclear autoantigen 1)
- CD63 (CD63 molecule)
- STYK1 (STY kinase 1)
- PPARD (peroxisome proliferator activated receptor delta)
- FBXO17 (F-box protein 17)
- DHFR (dihydrofolate reductase)
- IGFBP6 (insulin like growth factor binding protein 6)
- USP18 (ubiquitin specific peptidase 18)
- SNRNP35 (small nuclear ribonucleoprotein U11/U12 subunit 35)
- FAM117A (family with sequence similarity 117 member A)
- MTF1 (metal regulatory transcription factor 1)
- ALK (ALK receptor tyrosine kinase)
- CCDC28A (coiled-coil domain containing 28A)
- SMARCD3 (SWI/SNF related BAF chromatin remodeling complex subunit D3)
- PAH (phenylalanine hydroxylase)
- HMGCR (3-hydroxy-3-methylglutaryl-CoA reductase)
- RPL31 (ribosomal protein L31)
- SCD (stearoyl-CoA desaturase)
- COQ10B (coenzyme Q10B)
- DCHS1 (dachsous cadherin-related 1)
- RCHY1 (ring finger and CHY zinc finger domain containing 1)
- PLPP2 (phospholipid phosphatase 2)
- LTBP3 (latent transforming growth factor beta binding protein 3)
- KALRN (kalirin RhoGEF kinase)
- IFITM3 (interferon induced transmembrane protein 3)
- STARD4 (StAR related lipid transfer domain containing 4)
- IDI1 (isopentenyl-diphosphate delta isomerase 1)
- CST6 (cystatin E/M)
- EEF1A1 (eukaryotic translation elongation factor 1 alpha 1)
- DENND4B (DENN domain containing 4B)
- HMCN1 (hemicentin 1)
- PRRG1 (proline rich and Gla domain 1)
- FGFR4 (fibroblast growth factor receptor 4)
- TNFRSF6B (TNF receptor superfamily member 6b)
- TET3 (tet methylcytosine dioxygenase 3)
- MARK4 (microtubule affinity regulating kinase 4)
- STC2 (stanniocalcin 2)
- HSPG2 (heparan sulfate proteoglycan 2)
- FBLIM1 (filamin binding LIM protein 1)
- PALB2 (partner and localizer of BRCA2)
- COL18A1 (collagen type XVIII alpha 1 chain)
- TXN2 (thioredoxin 2)
- ZNF513 (zinc finger protein 513)
- MAPKAPK5 (MAPK activated protein kinase 5)
- MOSPD1 (motile sperm domain containing 1)
- FAR1 (fatty acyl-CoA reductase 1)
- UBXN8 (UBX domain protein 8)
- SUCO (SUN domain containing ossification factor)
- GRK5 (G protein-coupled receptor kinase 5)
- ADCY10 (adenylate cyclase 10)
- RASSF2 (Ras association domain family member 2)
- CAMTA1 (calmodulin binding transcription activator 1)
- UBE2L6 (ubiquitin conjugating enzyme E2 L6)
- SPOPL (speckle type BTB/POZ protein like)
- SLC25A21 (solute carrier family 25 member 21)
- ATG12 (autophagy related 12)
- ATXN3 (ataxin 3)
- ESPN (espin)
- UPRT (uracil phosphoribosyltransferase homolog)
- WWC3 (WWC family member 3)
- ZIC2 (Zic family zinc finger 2)
- LINS1 (lines homolog 1)
- HHEX (hematopoietically expressed homeobox)
- ZBED6 (zinc finger BED-type containing 6)
- TET2 (tet methylcytosine dioxygenase 2)
- EGFL7 (EGF like domain multiple 7)
- ELK4 (ETS transcription factor ELK4)
- PDE7A (phosphodiesterase 7A)
- CEP85L (centrosomal protein 85L)
- SCMH1 (Scm polycomb group protein homolog 1)
- DNAJB9 (DnaJ heat shock protein family (Hsp40) member B9)
- CRELD1 (CRELD disulfide isomerase 1)
- HS6ST2 (heparan sulfate 6-O-sulfotransferase 2)
- FBXW8 (F-box and WD repeat domain containing 8)
- SLC38A12 (solute carrier family 38 member 12)
- GON7 (GON7 subunit of KEOPS complex)
- ZSCAN31 (zinc finger and SCAN domain containing 31)
- GALNT5 (polypeptide N-acetylgalactosaminyltransferase 5)
- SUPT4H1 (SPT4 homolog, DSIF elongation factor subunit)
- MSMO1 (methylsterol monooxygenase 1)
- TIGD1 (tigger transposable element derived 1)
- KIAA0513 (KIAA0513)
- FADS1 (fatty acid desaturase 1)
- MSLN (mesothelin)
- LMCD1 (LIM and cysteine rich domains 1)
- HS6ST1 (heparan sulfate 6-O-sulfotransferase 1)
- MICB (MHC class I polypeptide-related sequence B)

Low expression (99):
- CELSR3 (cadherin EGF LAG seven-pass G-type receptor 3)
- ASAH1 (N-acylsphingosine amidohydrolase 1)
- NAAA (N-acylethanolamine acid amidase)
- ZFTA (zinc finger translocation associated)
- ATP2C2 (ATPase secretory pathway Ca2+ transporting 2)
- MRPL57 (mitochondrial ribosomal protein L57)
- PPT1 (palmitoyl-protein thioesterase 1)
- MRPL51 (mitochondrial ribosomal protein L51)
- MRPL30 (mitochondrial ribosomal protein L30)
- PPM1H (protein phosphatase, Mg2+/Mn2+ dependent 1H)
- PSEN2 (presenilin 2)
- MRPL37 (mitochondrial ribosomal protein L37)
- CLN5 (CLN5 lysosomal BMP synthase)
- CBX7 (chromobox 7)
- MT-CO1 (mitochondrially encoded cytochrome c oxidase I)
- ISL2 (ISL LIM homeobox 2)
- MRPL28 (mitochondrial ribosomal protein L28)
- MRAS (muscle RAS oncogene homolog)
- FGGY (FGGY carbohydrate kinase domain containing)
- MT-ND5 (mitochondrially encoded NADH dehydrogenase 5)
- SLC25A44 (solute carrier family 25 member 44)
- COPRS (coordinator of PRMT5 and differentiation stimulator)
- MRPS18A (mitochondrial ribosomal protein S18A)
- MT-ATP6 (mitochondrially encoded ATP synthase 6)
- RITA1 (RBPJ interacting and tubulin associated 1)
- SLC25A52 (solute carrier family 25 member 52)
- TAPT1 (transmembrane anterior posterior transformation 1)
- MT-CO2 (mitochondrially encoded cytochrome c oxidase II)
- MRPL13 (mitochondrial ribosomal protein L13)
- MT-ND1 (mitochondrially encoded NADH dehydrogenase 1)
- MRPL27 (mitochondrial ribosomal protein L27)
- MYOM2 (myomesin 2)
- NMU (neuromedin U)
- MRPL41 (mitochondrial ribosomal protein L41)
- MRPL24 (mitochondrial ribosomal protein L24)
- MRPL35 (mitochondrial ribosomal protein L35)
- TMC6 (transmembrane channel like 6)
- UQCRB (ubiquinol-cytochrome c reductase binding protein)
- MRPL17 (mitochondrial ribosomal protein L17)
- MRPL22 (mitochondrial ribosomal protein L22)
- MRPL52 (mitochondrial ribosomal protein L52)
- GADD45GIP1 (GADD45G interacting protein 1)
- MRPL16 (mitochondrial ribosomal protein L16)
- MRPL34 (mitochondrial ribosomal protein L34)
- NDUFS5 (NADH:ubiquinone oxidoreductase subunit S5)
- MRPS30 (mitochondrial ribosomal protein S30)
- LAMP2 (lysosome associated membrane protein 2)
- UQCRQ (ubiquinol-cytochrome c reductase complex III subunit VII)
- MRPL58 (mitochondrial ribosomal protein L58)
- MALSU1 (mitochondrial assembly of ribosomal large subunit 1)
- COXFA4 (cytochrome c oxidase associated subunit FA4)
- MRPL15 (mitochondrial ribosomal protein L15)
- MRPL4 (mitochondrial ribosomal protein L4)
- MRPL32 (mitochondrial ribosomal protein L32)
- BCDIN3D (BCDIN3 domain containing RNA methyltransferase)
- COX7A2 (cytochrome c oxidase subunit 7A2)
- MRPS33 (mitochondrial ribosomal protein S33)
- TRIM62 (tripartite motif containing 62)
- MRPL39 (mitochondrial ribosomal protein L39)
- NDUFA12 (NADH:ubiquinone oxidoreductase subunit A12)
- NDUFA7 (NADH:ubiquinone oxidoreductase subunit A7)
- ZFP90 (ZFP90 zinc finger protein)
- MRPL44 (mitochondrial ribosomal protein L44)
- CCDC158 (coiled-coil domain containing 158)
- MRPL55 (mitochondrial ribosomal protein L55)
- CCDC112 (coiled-coil domain containing 112)
- SYPL1 (synaptophysin like 1)
- UQCRC2 (ubiquinol-cytochrome c reductase core protein 2)
- ZNF551 (zinc finger protein 551)
- MRPL3 (mitochondrial ribosomal protein L3)
- MRPL47 (mitochondrial ribosomal protein L47)
- NDUFS4 (NADH:ubiquinone oxidoreductase subunit S4)
- MTG1 (mitochondrial ribosome associated GTPase 1)
- MRPS21 (mitochondrial ribosomal protein S21)
- COX6C (cytochrome c oxidase subunit 6C)
- ZNF460 (zinc finger protein 460)
- MRPL9 (mitochondrial ribosomal protein L9)
- MRPL2 (mitochondrial ribosomal protein L2)
- CACUL1 (CDK2 associated cullin domain 1)
- BPNT2 (3'(2'), 5'-bisphosphate nucleotidase 2)
- CDK11A (cyclin dependent kinase 11A)
- TMEM179B (transmembrane protein 179B)
- SH3BP2 (SH3 domain binding protein 2)
- DNASE1L1 (deoxyribonuclease 1 like 1)
- COX7A2L (cytochrome c oxidase subunit 7A2 like)
- MRPL33 (mitochondrial ribosomal protein L33)
- HOXA9 (homeobox A9)
- MRPL45 (mitochondrial ribosomal protein L45)
- SDHAF3 (succinate dehydrogenase complex assembly factor 3)
- GTPBP10 (GTP binding protein 10)
- NDUFB8 (NADH:ubiquinone oxidoreductase subunit B8)
- LAMA2 (laminin subunit alpha 2)
- MCFD2 (multiple coagulation factor deficiency 2, ER cargo receptor complex subunit)
- ADAT3 (adenosine deaminase tRNA specific 3)
- NDUFC2 (NADH:ubiquinone oxidoreductase subunit C2)
- MRPL14 (mitochondrial ribosomal protein L14)
- MRPS11 (mitochondrial ribosomal protein S11)
- BTBD1 (BTB domain containing 1)
- CHCHD1 (coiled-coil-helix-coiled-coil-helix domain containing 1)
